Set: vincristine_A-172
Species: Homo sapiens
Database: Harmonizome dataset Tahoe Therapeutics Tahoe 100M Perturbation Atlas
Description: vincristine perturbation in A-172 cell line (Tahoe Therapeutics)
Set type: drug perturbation
Association: gene-drug perturbation associations by differential expression of gene following drug perturbation
Measurement: gene expression by RNA-seq

Increased expression (100):
- SERPINE1 (serpin family E member 1)
- CRIM1 (cysteine rich transmembrane BMP regulator 1)
- LDHA (lactate dehydrogenase A)
- TRIO (trio Rho guanine nucleotide exchange factor)
- POTEF (POTE ankyrin domain family member F)
- TPM4 (tropomyosin 4)
- ABL2 (ABL proto-oncogene 2, non-receptor tyrosine kinase)
- MYH9 (myosin heavy chain 9)
- FLNA (filamin A)
- PODXL (podocalyxin like)
- FLNB (filamin B)
- AKAP12 (A-kinase anchoring protein 12)
- PLOD2 (procollagen-lysine,2-oxoglutarate 5-dioxygenase 2)
- KCNQ5 (potassium voltage-gated channel subfamily Q member 5)
- HSP90AB1 (heat shock protein 90 alpha family class B member 1)
- PALM2AKAP2 (PALM2 and AKAP2 fusion)
- HDAC9 (histone deacetylase 9)
- UAP1 (UDP-N-acetylglucosamine pyrophosphorylase 1)
- CDH13 (cadherin 13)
- ANKRD1 (ankyrin repeat domain 1)
- SAMD4A (sterile alpha motif domain containing 4A)
- TPM3 (tropomyosin 3)
- DST (dystonin)
- NEK7 (NIMA related kinase 7)
- LMO7 (LIM domain 7)
- ERBIN (erbb2 interacting protein)
- APP (amyloid beta precursor protein)
- EXT1 (exostosin glycosyltransferase 1)
- LIMCH1 (LIM and calponin homology domains 1)
- PLAT (plasminogen activator, tissue type)
- ERRFI1 (ERBB receptor feedback inhibitor 1)
- TENM3 (teneurin transmembrane protein 3)
- TLE4 (TLE family member 4, transcriptional corepressor)
- SPTAN1 (spectrin alpha, non-erythrocytic 1)
- COL5A2 (collagen type V alpha 2 chain)
- DOCK5 (dedicator of cytokinesis 5)
- SIPA1L3 (signal induced proliferation associated 1 like 3)
- MSN (moesin)
- CD44 (CD44 molecule (IN blood group))
- AXL (AXL receptor tyrosine kinase)
- ACTG1 (actin gamma 1)
- DCBLD2 (discoidin, CUB and LCCL domain containing 2)
- COL8A1 (collagen type VIII alpha 1 chain)
- MCL1 (MCL1 apoptosis regulator, BCL2 family member)
- DCLK2 (doublecortin like kinase 2)
- CCN2 (cellular communication network factor 2)
- FMN2 (formin 2)
- ELL2 (elongation factor for RNA polymerase II 2)
- VCL (vinculin)
- CDH2 (cadherin 2)
- CANX (calnexin)
- MB21D2 (Mab-21 domain containing 2)
- MYOF (myoferlin)
- RUNX1 (RUNX family transcription factor 1)
- DPYSL2 (dihydropyrimidinase like 2)
- PLEC (plectin)
- RPL3 (ribosomal protein L3)
- ADAM9 (ADAM metallopeptidase domain 9)
- MPRIP (myosin phosphatase Rho interacting protein)
- DIAPH3 (diaphanous related formin 3)
- EEF2 (eukaryotic translation elongation factor 2)
- DYNC1H1 (dynein cytoplasmic 1 heavy chain 1)
- CDK6 (cyclin dependent kinase 6)
- GPRC5A (G protein-coupled receptor class C group 5 member A)
- KRT18 (keratin 18)
- HSP90AA1 (heat shock protein 90 alpha family class A member 1)
- ACTN4 (actinin alpha 4)
- TUFT1 (tuftelin 1)
- ABCA1 (ATP binding cassette subfamily A member 1)
- MBNL2 (muscleblind like splicing regulator 2)
- MYL12A (myosin light chain 12A)
- FSTL1 (follistatin like 1)
- YWHAQ (tyrosine 3-monooxygenase/tryptophan 5-monooxygenase activation protein theta)
- CORO1C (coronin 1C)
- RND3 (Rho family GTPase 3)
- PLK2 (polo like kinase 2)
- GBE1 (1,4-alpha-glucan branching enzyme 1)
- SET (SET nuclear proto-oncogene)
- PDE1C (phosphodiesterase 1C)
- NT5E (5'-nucleotidase ecto)
- PRELID2 (PRELI domain containing 2)
- IGFN1 (immunoglobulin like and fibronectin type III domain containing 1)
- BCL2L1 (BCL2 like 1)
- PHLDB2 (pleckstrin homology like domain family B member 2)
- HNRNPA2B1 (heterogeneous nuclear ribonucleoprotein A2/B1)
- PBX3 (PBX homeobox 3)
- KATNAL1 (katanin catalytic subunit A1 like 1)
- MPP7 (MAGUK p55 scaffold protein 7)
- SPTBN1 (spectrin beta, non-erythrocytic 1)
- LIMA1 (LIM domain and actin binding 1)
- PPP3CA (protein phosphatase 3 catalytic subunit alpha)
- CREB5 (cAMP responsive element binding protein 5)
- AHNAK2 (AHNAK nucleoprotein 2)
- PTPN14 (protein tyrosine phosphatase non-receptor type 14)
- MITF (melanocyte inducing transcription factor)
- TXNRD1 (thioredoxin reductase 1)
- ETS1 (ETS proto-oncogene 1, transcription factor)
- TPM1 (tropomyosin 1)
- EIF4H (eukaryotic translation initiation factor 4H)
- SRRM2 (serine/arginine repetitive matrix 2)

Decreased expression (100):
- TMSB10 (thymosin beta 10)
- VIM (vimentin)
- HSPA5 (heat shock protein family A (Hsp70) member 5)
- PTMA (prothymosin alpha)
- CSTB (cystatin B)
- IFIT3 (interferon induced protein with tetratricopeptide repeats 3)
- DLG1 (discs large MAGUK scaffold protein 1)
- NAV1 (neuron navigator 1)
- RSAD2 (radical S-adenosyl methionine domain containing 2)
- MT2A (metallothionein 2A)
- NDRG1 (N-myc downstream regulated 1)
- ZC3HAV1 (zinc finger CCCH-type containing, antiviral 1)
- TUBB4B (tubulin beta 4B class IVb)
- IGFBP3 (insulin like growth factor binding protein 3)
- S100A6 (S100 calcium binding protein A6)
- SCD (stearoyl-CoA desaturase)
- IFIT2 (interferon induced protein with tetratricopeptide repeats 2)
- HLA-B (major histocompatibility complex, class I, B)
- LMNA (lamin A/C)
- ABI3BP (ABI family member 3 binding protein)
- B2M (beta-2-microglobulin)
- SEMA5A (semaphorin 5A)
- SPARC (secreted protein acidic and cysteine rich)
- TPT1 (tumor protein, translationally-controlled 1)
- S100A10 (S100 calcium binding protein A10)
- SLC25A37 (solute carrier family 25 member 37)
- ZFP36L1 (ZFP36 like 1 zinc finger CCCH-type)
- TUBB (tubulin beta class I)
- SLC38A1 (solute carrier family 38 member 1)
- IRF2BP2 (interferon regulatory factor 2 binding protein 2)
- FN1 (fibronectin 1)
- TFPI (tissue factor pathway inhibitor)
- IFIH1 (interferon induced with helicase C domain 1)
- THBS2 (thrombospondin 2)
- RPL35A (ribosomal protein L35a)
- RPS6KA2 (ribosomal protein S6 kinase A2)
- BHLHE40 (basic helix-loop-helix family member e40)
- MARCKS (myristoylated alanine rich protein kinase C substrate)
- SLC39A11 (solute carrier family 39 member 11)
- SOD2 (superoxide dismutase 2)
- SAMD9 (sterile alpha motif domain containing 9)
- MX2 (MX dynamin like GTPase 2)
- FTL (ferritin light chain)
- INSIG1 (insulin induced gene 1)
- CALM1 (calmodulin 1)
- FNDC3A (fibronectin type III domain containing 3A)
- RPS6KC1 (ribosomal protein S6 kinase C1)
- TUBA1B (tubulin alpha 1b)
- DIRAS3 (DIRAS family GTPase 3)
- GPC6 (glypican 6)
- OASL (2'-5'-oligoadenylate synthetase like)
- SH3KBP1 (SH3 domain containing kinase binding protein 1)
- TAX1BP1 (Tax1 binding protein 1)
- RIGI (RNA sensor RIG-I)
- SERPINE2 (serpin family E member 2)
- S100A11 (S100 calcium binding protein A11)
- RPL37A (ribosomal protein L37a)
- RPS24 (ribosomal protein S24)
- PRRC2C (proline rich coiled-coil 2C)
- ANKIB1 (ankyrin repeat and IBR domain containing 1)
- RPLP1 (ribosomal protein lateral stalk subunit P1)
- TUBA1C (tubulin alpha 1c)
- KDM3A (lysine demethylase 3A)
- GAPDH (glyceraldehyde-3-phosphate dehydrogenase)
- VDAC1 (voltage dependent anion channel 1)
- FLT1 (fms related receptor tyrosine kinase 1)
- SORBS2 (sorbin and SH3 domain containing 2)
- ZMYND8 (zinc finger MYND-type containing 8)
- PDE4D (phosphodiesterase 4D)
- IFI16 (interferon gamma inducible protein 16)
- HIVEP3 (HIVEP zinc finger 3)
- RPL34 (ribosomal protein L34)
- RRBP1 (ribosome binding protein 1)
- RPS27A (ribosomal protein S27a)
- RPL31 (ribosomal protein L31)
- GNB4 (G protein subunit beta 4)
- HLA-C (major histocompatibility complex, class I, C)
- ISG15 (ISG15 ubiquitin like modifier)
- SEC61G (SEC61 translocon subunit gamma)
- P4HA2 (prolyl 4-hydroxylase subunit alpha 2)
- SOX9 (SRY-box transcription factor 9)
- KPNB1 (karyopherin subunit beta 1)
- RPLP2 (ribosomal protein lateral stalk subunit P2)
- CDC42EP3 (CDC42 effector protein 3)
- WARS1 (tryptophanyl-tRNA synthetase 1)
- MAP4K4 (mitogen-activated protein kinase kinase kinase kinase 4)
- RPL38 (ribosomal protein L38)
- AUTS2 (activator of transcription and developmental regulator AUTS2)
- RPS6 (ribosomal protein S6)
- YWHAB (tyrosine 3-monooxygenase/tryptophan 5-monooxygenase activation protein beta)
- ATP1B1 (ATPase Na+/K+ transporting subunit beta 1)
- RPS19 (ribosomal protein S19)
- ZEB1 (zinc finger E-box binding homeobox 1)
- COX4I1 (cytochrome c oxidase subunit 4I1)
- RPL12 (ribosomal protein L12)
- MPZL1 (myelin protein zero like 1)
- SQSTM1 (sequestosome 1)
- B4GALT5 (beta-1,4-galactosyltransferase 5)
- RPS8 (ribosomal protein S8)
- IER3 (immediate early response 3)
